# Dicer1-Ifko Hippocampal Small Mrna-Seq GSE60261 1

Organism: Mus musculus
Source: Enrichr library RNAseq Automatic GEO Signatures Mouse
Set type: genes differentially expressed between conditions of a GEO RNA-seq study

Up-regulated or higher (250):
Pde4a, Cpeb2, Mtmr4, Srgap2, R3hdm2, Celsr2, Castor2, Vwa5b2, Camk2d, Tab2, Fry, Kcns2, Cnot1, Efr3b, Tnk2, Pi4ka, TMEM28, Akt3, Pcdhb17, Nav3, Cic, Gm12684, Phf8, Kif21b, Ncam1,
Ccnd2, Kmt2b, Arfgef2, Cux2, Hdac4, Gse1, Extl1, Smarca4, Gm18953, Mlxip, Hivep1, Plxnd1, Nrp2, Sbk3, Kmt2a, Esr1, Abca2, Mxi1, Tifab, Sel1l3, B4galnt1, Trak2, Jarid2, Ncoa6, Kcnq3,
Bsn, Uhmk1, Plxna1, Jade2, Sec61a1, Arhgap21, mt-Nd3, Gm13453, Gpr26, Entpd6, Rai1, Mdga1, Cit, Srpra, Dlg2, Pitpnm3, Pla2g2f, Lsm11, Utrn, Wnk2, Adarb1, Sbk1, Lrp1, Spock2, Nfix,
Marchf6, Adcy1, Rims4, Ttyh3, Gm21985, Cacna1g, Ntsr1, Mnt, Zfp275, Setd7, Ppp1r2-ps2, Tex2, Mxd4, Akt2, Tango2, Srrm2, Gm16867, Nav2, Huwe1, Arhgef7, Apobec1, Csmd1, Runx1t1, Sik2, Ank1,
Ttbk1, Tmem145, Slc6a7, Ubap2, Unc5a, Ctdsp2, Xylt1, Dzank1, Ptprs, Rab6b, Tenm3, Epb41l1, Ephb6, Atpaf1, Cntnap1, Stac2, Ncoa2, Gng4, Iqsec3, Ubc, Zfp966, Sesn3, Arpp21, Zdhhc8, Ago2,
Rap2c, Apba1, Unc13c, Cpeb3, Kcnc2, Arhgap19, Cbx6, Zhx2, Jazf1, Zbtb47, Nr2c2, Fhod3, Panx2, Proz, Purb, Fndc3b, Dnaaf9, Arrdc4, Zfp532, Ankrd52, Sdk2, Nfia, Mapk6, Adgrl1, Bloc1s2-ps,
Wdfy1, Map3k10, Prrg3, Nhsl2, Kcnc1, Rnf38, Kif1a, Adcy9, Tnrc6c, Agrn, Arl4c, Diaph2, Ssx2ip, Leng8, Prr14l, Arsi, Coro6, Syt1, Pcdhgb6, Sbf1, Sgcb, Nap1l5, Gigyf1, Ifi30, Srcin1,
Kcnt1, Prkaa2, Nfic, AC149090.1, Kcnc3, Clmn, Pcdh1, Prpf8, Nova1, Tenm2, Hipk3, Slc12a5, Szrd1, Med13l, Ccdc50, Ndst1, Gm15459, Otud4, Hcn2, Rad51d, Traf3, Sipa1l3, Taf9, Axl, Slc6a8,
Agpat3, Ccny, Nwd2, Pisd-ps1, Elovl2, Lclat1, Raver2, Gm14410, Plekhg5, 5031439G07Rik, Tmem151b, Adgrb2, Armcx5, Pcdhga5, Klhdc10, Mllt6, Ubb-ps, GM43796, Tmem178b, Syt7, Ralgds, Wnk1, Kcnb1, Setd1b, Dnajc27,
Srrm4, Dagla, Ago1, Pon2, Fam163b, Rimbp2, Robo3, Shank1, Gvin1, Wdfy3, Rapgef1, Atp2b3, Slit3, Rpl17-ps5, Shank3, Slc4a7, Plekha6, Nol4l, Plec, Rims3, Elfn2, Kdm5c, Shroom2, Prrc2b, Slc36a1

Down-regulated or lower (250):
Ypel5, Trim27, Trappc2b, Erh, Ift22, Sf3b6, Stra6, Rwdd1, Cfh, Parvg, Plac9, Ppp3cb, Gstm7, Tagap1, Gm7361, Tpd52l1, Rreb1, Arl15, Olfml3, Akr1a1, Dnaja1, Gm5898, Rnf7, Capn3, Efr3a,
Matn2, Tmod3, Rpl14-ps1, Chmp4b, Sqle, Caml, Phax, Mydgf, Calb1, Nck1, Psma7, Rprml, Gm3696, Actr3, Nme1, Htr4, D8Ertd738e, Lsm8, Gucy1b1, Vma22, Cfap57, Pars2, Fabp7, Hnrnpab, Cox6c,
Rab2a, Lrrn1, Pnck, Pabir1, Vps29, Ptges3, Lum, Cald1, Gm9531, Rps2-ps13, Pomp, Myom2, Psme2, Anxa6, Rab5a, Igfbp2, Mpp1, Arl6ip5, Thumpd1, Ube3d, Steep1, Hsph1, Nt5e, Eno2, Cryz,
Rpl34, Gm8355, Lynx1, Fst, Pip4p2, Snrpb2, Prdx1, Cab39, Slc45a3, Gm4724, Ldha, Pla2g12a, Rbm17, Dync2li1, As3mt, Pgam1, Aloxe3, Sap18, Cstad, Rpl27a, Timm8a1, Vps50, Psmg3, Arl1, Tmem68,
Nbl1, Pcdh20, Slc25a22, Gm14586, Lrrfip2, Dbi, Gm6136, Lratd1, GM28285, Hmg20b, Scnn1a, Stx4a, Catsperz, Rpsa, Smim15, Bri3, Rpp21, Rpl19-ps12, Penk, Spr-ps1, Gsta4, Tmsb4x, Fam220a, Mipep, Rpl35rt,
Wbp4, Psmd7, Sae1, Rasd1, Aqp4, Traf3ip3, Paqr4, Cript, Galnt9, Gm10297, Entpd4b, Ppp1r2, Hebp1, Dnajb6, Stard4, Adh5, Lin7c, Nudt6, Hmgn3, Pip5k1b, Osgin2, Sin3b, Fez2, Itga4, Fkbp1a,
Tubb2a, Gm9892, Chmp1b, Tspan13, Fsbp, Eef1b2, Eif2s1, Tmem141, Cdh9, Net1, Hprt1, Rgs14, Tubb4b, Sowaha, Yars2, H2ac25, Cebpd, Uchl1, Pfkl, Dmkn, Myl6, Npy2r, Pebp1, Cop1, Odad2,
Hsp90aa1, Col9a3, Atp6v1d, Cyb5b, Morf4l2, Cdk5, Moxd1, Ndufa1, Fgf10, Pls3, Selenow, Srsf12, Pgd, Cacybp, Myl12a, Gm12669, Ift70a1, 1700030K09Rik, Wdr1, Ola1, Rtl3, Naa30, Ipo7, Lpcat2, Stam,
Septin5, Pam16l, Calhm5, Rpl17-ps9, Tceal8, Hdac2, Rpl23, Msmo1, Tmc3, Rab26, GM20425, Pdcl, Bpnt1, Zmat2, Tlcd3a, Ppp2ca, Lztr1, Cfdp1, Taldo1, Lta4h, Odad3, Gm5620, Zfp239, Kctd13, Gm10053, Cycs,
Thoc1, Dars1, Nfkbil1, Dnajc17, Dnaaf4, Sms, Rpusd4, Serpinb8, Scoc, Arpc2, Ppp1r2-ps4, Actr2, Polr2g, Bok, Tubb3, Nutf2, Mrps18c, Myo1e, Rpe, Map2k1, Echdc2, Prkar1b, Polq, Twist1

Study: GSE60261
